Organism: Homo sapiens
Source: Enrichr library L1000 Kinase and GPCR Perturbations
Set type: genes differentially expressed after knockdown, knockout, mutation or overexpression of the named gene
Resource: https://clue.io/

Up-regulated or higher (300):
ABCB7, ABCB9, ACOT11, ADAM18, ADAM20, ADAM22, ADAM23, ADAMTSL4, AGGF1, ALDOA, ANK3, AOC2, ASCL3, ASTE1, ATF7IP, ATG4A, ATG4B, ATP5F1B, ATP6V0B, ATP6V1D, ATRX, AVIL, B3GALT1, BAIAP2L2, BCORL1,
BRD7P3, BTRC, CBL, CCDC28B, CCDC30, CD40LG, CDK13, CDKL3, CHAT, CHRNB4, CNTNAP3B, COBLL1, CRCP, CRYBG2, CRYGB, CYP19A1, CYRIB, DCAF13, DGCR5, DIAPH2-AS1, DIAPH3, DKFZP434C153, DLD, DLG4, DOCK5,
DOCK9, EDA, ELAC1, ELK4, ELP6, ENOPH1, ENOX1, ENOX2, EP300, EPB41L5, EPM2A, ERICH1, EXO5, EXTL1, FAM224A, FASTK, FBXO22, FBXW10B, FHIP2B, FLJ11292, FLJ20712, FLRT1, FSTL4, GAB1, GABPA,
GAK, GAS8-AS1, GCNT4, GFM1, GK2, GNAT1, GOLGA6A, GON4L, GPR35, GPRIN2, GRIN2B, GRM6, GSN-AS1, GSTCD, H2BC13, HAUS5, HCG4, HCN4, HOXA2, HOXC13, HRH4, HSD17B10, HSD3B1, HYDIN, IFNA10,
IFNA16, IFNA7, IFNW1, IFT56, IKZF2, IL21, IMPDH1, INHBC, INKA2, INVS, KCNA1, KCNAB3, KCNG1, KCNMB3, KIAA1549L, KIAA1654, KIR3DS1, KLC2, KLHL35, KPNA1, KRT85, KRTAP1-3, KRTAP4-7, KRTAP5-9, LAMA2,
LAMA4, LDAH, LDB1, LINC00474, LINC01711, LOC100131510, LOC100131825, LOC100506162, LOC100507009, LOC284244, LOC441601, LOC644450, LOC647070, LPP, LYPLA2, LYPLA2P1, LYZL6, LZTR1, MAP2K5, MARCHF5, MAS1, MECR, MEF2A, MGAT5, MID2,
MS4A2, MS4A5, MSL3, MTNAP1, MTNR1B, MVK, MYBPH, MYH8, N4BP2L2-IT2, NDUFA1, NFATC1, NFATC4, NKIRAS2, NMBR, NPFF, NR5A1, NSD3, NUDT3, OCLM, OR10H2, OR10H3, OR1D2, OR1E1, OR2J2, OR2S2,
OR7E24, PAPPA2, PCNX2, PHEX, PIN4, PLA2R1, PLCH1, PMFBP1, PMS2P2, PMS2P3, POGLUT1, POLR2H, POLR2J4, PPP4R2, PRDM13, PRDM5, PREX2, PRKN, PRO2964, PRORP, PRPS1L1, PRR14L, PRR3, PSG11, PTGIR,
PTPRJ, PVT1, RAB8A, RAP1GAP, RASAL2, RBMX2, RECQL5, RETN, RFX3, RGSL1, RHPN1-AS1, RNF123, RNF185, RNPS1, RPL17, RPL18, RPN1, RPS20, RPS28, RPS2P45, RPS6KA6, RRH, SBSPON, SCAND2P, SCN10A,
SCN7A, SCTR, SCUBE3, SETD2, SFT2D2, SH3GL3, SIK2, SIN3B, SLC25A30, SLC68A1, SLC6A2, SMG7-AS1, SMPD1, SNX13, SNX29, SOS2, SP4, SPACA1, SPR, SPTBN5, SPTLC3, SRPK2, ST7, SUMO4, SYNGR1,
SYNGR4, SYPL1, TACR2, TAF6L, TAS2R13, TAS2R4, TAS2R7, TBKBP1, TBX1, TBX4, TEX13A, THTPA, TIAM2, TM9SF3, TMCO1, TMEM156, TMEM186, TMEM63A, TMUB2, TNFRSF13B, TOM1, TOP3A, TRGV5, TRIP11, TTC21B,
UBC, ULBP1, ULK4, UNC5C, USP22, USP27X, USP29, USP53, VPS41, WDTC1, XPNPEP3, XYLB, YY2, ZBTB40, ZC3H3, ZNF197, ZNF208, ZNF280B, ZNF286A, ZNF3, ZNF324B, ZNF500, ZNF507, ZNF589, ZSWIM8

Down-regulated or lower (300):
CBARP, H2BC3, GUCY2F, SNTG2, SPATA31F2P, TUB, NRG2, OR2H2, IL9, BMP15, CDKN2A-AS1, HOXB8, FOXL1, ZIC4, KRT12, MAG, UFM1, TAAR3P, SLC28A2, AURKC, TTC38, HRH3, POLR3F, CCZ1, ADAMTS20,
ARHGEF4, TTC22, MTHFR, TLK1, KLK15, VAC14, ARHGAP28, IL12RB1, OBP2A, TLL2, ZNF780B, GRIN2D, GP5, CATSPERG, ZNF80, PADI4, APC2, POLR2A, FAM13C, ANP32CP, SSTR5, PIK3R4, GBX2, RGR, CSNK1G1,
CCAR2, ITFG1, TCP10L3, PIK3R2, RPS3A, AQR, KMT2D, PPP1R37, DYNLT3, PCDHGA1, CHRNA4, SSTR3, SH3BP2, MYH13, CRX, CEMP1, VDAC1, HS3ST3B1, PDE1B, THSD4, CRY2, PLCB2, RORC, POU6F2, POU4F3,
ZNF224, MIR622, FZR1, UTS2, TRPV6, THAP3, SOX14, TUBA3C, ZNF41, GAD2, BTF3P11, CASP10, JPH3, RBBP9, H4C6, HEYL, MYCN, PCDHB8, CSN2, PRMT8, CCDC70, FEZF2, ABCC8, FUT6, SPRYD7,
PRKCG, ATP8B3, HABP4, ADRA1A, TRMT44, HES2, PPIA, GFRA2, DKFZP434A062, TCL6, TNK2, WNT1, USH2A, TONSL, RHO, GRIN1, WNT6, NEUROG2, GHSR, TAF7L, TRPC5, EFNA2, PLA2G2F, CABP5, MAGEC3,
FLT3LG, ELOA2, KCNIP1, VENTXP1, APOF, INPP4A, MBOAT7, SPEF1, COX5B, CHRNB3, RBMY2FP, MAP2K7, TULP1, HTR4, RGS14, TP53AIP1, MORC1, NTN3, ADRA1D, DAB1, TRD, GABRG3, ENTPD2, OMP, UNC93A,
NECTIN1, ST8SIA2, OSBPL7, ADGB, ATP2B3, ZNF771, NEU3, MCF2, LOC400084, SLC26A1, CYSLTR1, WNT8B, CDH8, LILRA5, BOK, PAX3, CCIN, KIF1C, ACOXL, OCM2, SYCP1, AKAP5, LRRC3, RS1, PGRMC1,
NGB, TBX5, DAO, YWHAE, LINC00588, ADRB1, WDR4, PRICKLE3, KCNC4, GPR68, LOC57399, TBXAS1, HTR7P1, LRIT1, LILRP2, CRYBA4, FNDC11, TMEM143, SBNO2, TACR1, CROCCP3, SDHAP1, OR7E87P, CRYGC, DMRT1,
GABRR1, TRPM1, NIN, MUSK, GRM7, CDY1, CLCA3P, RAD52, NOVA2, OR12D2, SCNN1D, ATP6V0A4, KCNV2, ESRRB, HR44, RORB, HOXA6, NCR1, IL9R, TEF, CDX4, MLNR, RAB6A, CBX8, ZFR2,
RXFP3, KIR3DX1, RBPJL, RBMXL2, ADARB2, SCN2B, C10orf95, PEX5L, MROH9, CFAP68, IGLV6-57, RAI1, DLGAP2, NR2E3, ZNF674, TBC1D22B, PBOV1, INSRR, ZNF592, PDLIM7, LOC1720, NACA4P, IL36R, TAS2R9, RASSF7,
PCDHA10, H3-4, ADRA2B, KIF25-AS1, PCDHA6, CNTN2, CYP2A7P1, KIF25, TREH, CABP2, RPL24, TBR1, H4C13, SSX5, KCNH6, GNRHR, ANKRD53, EIF3F, POU1F1, CFAP410, F2RL3, CAPN5, KCNH1, PART1, KRT3,
LZTS1, HGC6.3, NEUROG1, HTR7, IL36A, GJA3, FAM30A, WNT2B, DRD4, CNGA3, GRM1, WDR62, C22orf31, JAK3, IGHV5-78, GALR2, SEC14L3, HCRTR2, TCF3, CNGB1, ADGRV1, NTN1, CACNA1G, WNT16, PPEF2

Gene list: STK17A knockdown 96h PC3
